Set: K562 FASUDIL 100NM 24H
Species: Homo sapiens
Database: Enrichr library Sciplex Drug Perturbation Signatures 2025
Set type: genes differentially expressed after treatment with a drug or compound
Resource: https://jaspar.elixir.no/

Up-regulated or higher (499):
NPLOC4, TFRC, TCEA1, SPNS1, MORC3, ACYP2, KCNQ5, NPAS3, FAM171A1, SLC25A42, MFSD12, PARD3, PRAME, ATP1A4, SELENOT, CUX1, VTI1A, ZC3H3, MYBBP1A, EHBP1, CCAR1, NOC2L, SRSF11, NCOR1, ANAPC1,
AP1S2, HDAC3, HDLBP, RHBDD1, FLT1, SIPA1L1, DNAJB14, BRI3BP, RAP1A, ZDHHC14, PRKCB, SPPL2A, RPS6KA3, BRIP1, EEFSEC, CCDC91, PCSK6, P4HB, NRCAM, CLYBL, PLEC, CASS4, HSPA1A, SETD5, CHD6,
SUPV3L1, CCM2, CAP1, SFMBT2, MBOAT2, TYW1B, ACTR3, SMURF2, GMPR, ZMYND8, USP4, RAP1B, PSTPIP2, NCOR2, ST6GAL1, MCTS1, ZNRF1, PPP2R5E, NFAT5, NSUN6, HMGCS1, GNB1, PHF21A, CLPB, CCND1,
ATF6, LARP4B, PTPRF, GMEB2, BACH2, PAN3, FLOT1, EIF2B3, RPL12, DIAPH1, UBE2L3, MCAM, DNAH14, RDH11, SEC24D, PTDSS1, ELOVL7, MAP4K3, RPL37A, KDM1B, MON2, ATG13, NCOA6, PCDHB16, TRIM37,
SNX9, ARHGAP6, LRRC4B, PIK3CB, RPL38, AMN1, ARL6IP6, CAPZA1, PLCL1, XPO7, MAPK1, AHCYL1, KLHL18, SRGAP1, ATP6V1E1, XPO1, RPL27, CCT4, DRC4, CPPED1, BTBD9, NBAS, COX5B, KAT6A, ADGRV1,
PMM2, ZFAND3, VEPH1, MZF1, CLASRP, ZDHHC17, PXDN, ATP2A3, TANK, GALNT5, RSRP1, TTF1, HDAC1, URB1, CDK7, ACTR2, HLA-E, WDR44, SNX14, LRP12, MYO16, POLR3A, MDN1, B3GAT3, ECE1,
RAPGEF1, MAP3K20, EEA1, EMSY, RPL18, SP3, BLVRB, MED27, VWA8, KIF13B, SARS2, PDIA5, TASOR2, MTREX, SELENOF, SOS1, TMSB10, CALN1, ZC3H7A, LDAH, RNF215, IL10RB, SMG1, OPHN1, ACSS2,
PRKACB, ARMC1, TRIP12, PRDX1, STAT5B, HIBADH, KAZN, FXYD5, GATD1, NUP88, NOL4L, OSBPL9, HBZ, AHI1, FKBP11, MORF4L1, DHX30, SPECC1, ARL5A, GK5, TRAPPC9, GKAP1, THOC5, RICTOR, CBFB,
CTNNA1, UHMK1, HNRNPD, SLC39A14, MLLT10, STRN3, CMIP, TPX2, PHACTR4, CLN6, CEP170, RFX2, LTBP1, PICALM, TPMT, CUL3, MAP3K5, TIAL1, ANKS1A, BABAM2, TYK2, CCSER2, ZNF444, TMOD1, GPC5,
SON, PCSK2, DNAJC16, MSI2, BCL2L1, KIF5A, GTF2IRD1, POMP, DLK1, MBD5, POM121, LPIN2, CDK17, SLC2A3, ZEB2, POLK, EPS15, RPL7L1, SEMA3C, KRT18, ACTN4, ACVR1B, CSTPP1, AARS1, ZNF143,
USP49, LMNA, DNAJC6, METAP1D, HERC4, KLHL23, CKAP2L, IPO9, IMMP2L, ARID2, SDHB, RBM47, DPY19L3, ENTR1, FGF13, DCAF6, DYM, NDUFV3, AKAP12, CR1L, SNRNP200, ASAP2, TFPI, MRTFB, ASXL2,
CSNK2A2, ALMS1, TANC2, REV3L, COX7B, APBA2, PTPN18, RCOR1, RBM33, SNX13, RABGAP1L, TAB2, ZNF518A, SPRED2, SIRT1, LRBA, ERC2, TPI1, FOSL1, SAE1, DOCK5, AKR1A1, AFG2A, SLC5A3, UBE4B,
ATAD2B, RPL35, SLA2, TOP1, PMEPA1, PPARD, KDM2A, GATAD2B, ELP6, MOB3B, ZNF789, TMEM209, QTMAN, VPS54, ARFGEF1, SH3KBP1, TLK1, NOL10, PRKDC, MAP2K4, GAPVD1, FANCI, IDE, PHYKPL, ACER3,
PACS1, NOSTRIN, NCOA1, SMYD3, PPP1R12B, ZNF175, CYRIB, FLNA, NCKAP1, NMT1, SPAG9, NUP214, PARD3B, IGF1R, SNRPG, EFR3A, MEIS1, ANK3, CEP290, TMEM267, HOMER1, KIZ, MAP2K5, ZFR, DIDO1,
ZNF107, HS3ST3A1, PRPF40A, LSM2, MND1, CCDC47, PIP4K2A, POTEF, CEP152, MCM10, NUP62, TMEM120B, LYN, TNPO2, CNOT10, MLXIP, GULP1, LRCH3, TSEN2, GALNT15, LIMS1, FGGY, NT5C3A, PPP6R3, DOCK6,
PTPN12, GABRG3, RNF145, TMEM41A, MTCH2, FBXL17, RAB28, PNPT1, HBG1, CHD4, KANSL3, ARID1B, GEN1, ANKRD27, RBFOX2, GGNBP2, YWHAQ, UBXN8, EHD2, ATP5MC3, NRAS, ABL1, RPS3, CMPK1, CDC25C,
DNAJC1, CNST, RAB8B, VPS52, ABCC4, TMEM131, NAT10, TOMM70, ACOT9, RAB23, R3HDM1, NLN, INPP4B, MYO1D, POLA2, COX5A, ATXN7, BRD7, MAPKAPK2, EIF3M, HEXB, ERC1, IP6K1, TENT2, BUD23,
BUB1, SENP6, KCTD13, THRB, SASH1, PBRM1, DHPS, FOXRED1, TACC1, EZH2, FUBP1, LIN28B, ZMIZ1, UBE2R2, OLA1, GDNF, GLRX3, RPL5, RERE, GTF3C1, KRT10, ITGAV, COMMD1, FNDC3B, CHCHD3,
PPM1F, CHD9, CLIP1, ANO6, ALDH1A2, BCL6, ZNF251, MALRD1, ACVR1, KEL, EIF4G3, ADAM17, TAMM41, CD44, ADAM9, SLC38A2, CELF1, PPIL2, CPEB3, POLR1A, PAPSS2, MAU2, TCF20, PSME4, UBTF,
RHOBTB3, SMG9, CHD1L, QDPR, METTL2B, SCAP, RPLP1, ITFG1, SLC25A16, LARS2, ZNF431, HDAC10, CREB3L1, VCL, NLK, BAZ1B, ABHD2, EXOC6, ZNF655, DMD, ANKRD26, MZT2A, DNAJC21, BCAS3

Down-regulated or lower (497):
AAK1, ABCB7, ACBD6, ADAMTS14, ADAMTS3, ADD1, ADGRB3, ADNP, AFDN, AFF4, AGAP1, AGO2, AHDC1, AHNAK, AKAP9, AKIRIN1, ANKRD11, ANKRD17, ANKRD28, ANP32B, AP3D1, ARHGAP15, ARHGEF6, ARHGEF7, ARIH1,
ARL15, ASF1B, ASXL1, ATAD2, ATG7, ATP13A3, ATP2A2, ATP2B1, ATP6V0A1, ATXN2, ATXN7L1, BAZ1A, BAZ2A, BCAT1, BCKDHB, BFAR, BICD1, BIRC6, BMPR1A, BPTF, BRAF, BRCA1, BRD2, BTBD1, BTBD7,
CALR, CALU, CANX, CAPN7, CAPZB, CBX5, CC2D1A, CCDC137, CCDC57, CCDC93, CCNI, CDC14A, CDC27, CDC42, CDC42BPA, CDK13, CDK6, CENPE, CEP295, CEP350, CHD8, CHML, CLASP2, CLIC2, CLTC,
CMBL, CMTM4, CNOT4, CNPY2, CNTNAP2, COA1, COASY, COG5, COG7, COP1, COPE, CRKL, CSDE1, CSMD1, CSPP1, DBT, DCAF7, DDB1, DENND4C, DGLUCY, DHDDS, DHX15, DICER1, DIP2B, DNAJC2,
DNAJC5, DNAJC7, DNASE1, DNMT3B, DTNBP1, DYNC1H1, DYNC2I1, E2F3, EDARADD, EDEM3, EFCAB14, EGFL7, EIF4EBP2, EIF4G1, ELAPOR2, ELOVL5, EMC3, ENO1, ENSA, EPB41, ERI3, ESCO1, ESRRA, ESRRB, ETV6,
EXOC4, EXPH5, EXT1, EYA3, FAM114A1, FAM120A, FAM13A, FAM13B, FAM178B, FAM193A, FAM222B, FASN, FASTKD1, FDPS, FKBP5, FOXK2, FRS2, FRYL, FTH1, FTL, FXN, G2E3, G3BP1, GALNT11, GALNT2,
GANAB, GART, GCC2, GCLM, GIGYF2, GLG1, GLYR1, GNPDA1, GPBP1, GPBP1L1, GPSM2, GSE1, GTF2F2, H2AZ2, H4C3, H4C8, HADHA, HBG2, HCFC1, HDAC7, HDGF, HEATR1, HELLS, HIC2, HIP1,
HLTF, HNRNPR, HNRNPU, HP1BP3, HSP90AA1, HSP90AB1, HSP90B1, HSPA4, HSPA5, HSPA8, HUWE1, ICE1, IFRD1, IFT140, IGF2BP2, ILRUN, INSIG1, INTS6, JARID2, JMJD1C, KANSL1, KATNBL1, KDELR1, KDM2B, KDM3B,
KDM6A, KDM7A, KHDRBS1, KHSRP, KIAA0319L, KIAA1328, KIF13A, KIF21A, KIF2A, KIF2C, KLF1, KLHDC10, KLHL22, KMT2A, KMT2C, KPNA4, KPNB1, LARP1, LBR, LIMD1, LNX1, LRP5, LRRC69, LRRFIP1, LRRFIP2,
LSM14A, LUZP1, MACF1, MACO1, MAD1L1, MAGI3, MAN1A1, MAP3K7, MAST2, MCM7, MCM8, MED13, MEIS2, MFN2, MFSD11, MGA, MGAT5, MIA3, MICAL3, MINDY3, MKI67, MKLN1, MKNK1, MLEC, MMS22L,
MPZL1, MRTFA, MSH2, MTMR2, MTOR, MTPN, MTR, MXD1, MYADM, MYO3B, NAA50, NAE1, NAMPT, NASP, NCALD, NCAPG2, NDUFS1, NF1, NIBAN1, NMRAL1, NPHP4, NPTN, NR2F6, NR3C1, NSD2,
NSRP1, NUCKS1, NUDCD3, NUFIP2, NUP153, NUP62CL, OGA, OGFOD1, OGT, ORAI2, ORC3, PABPC1, PACSIN2, PAIP2, PANK2, PARK7, PCDH9, PCM1, PCSK7, PDE8A, PDXK, PFKL, PHB2, PHF14, PKIB,
PKP4, PLOD1, PNN, POFUT4, POLA1, POLE, POLE2, POM121C, PPM1E, PPP1R9B, PPP2R5C, PPP6C, PRKCSH, PRKRIP1, PROC, PRRC2B, PRRC2C, PTBP3, PTK2B, PTP4A2, PTPN7, PTPRA, PTPRJ, R3HDM2, RAB11FIP1,
RAB3GAP2, RABEP2, RABEPK, RACK1, RAI14, RANBP9, RAPGEF2, RB1CC1, RBBP4, RBM10, RBM14-RBM4, RBM15, RBM26, RCC2, RELN, RHOA, RHOT1, RIC8B, RNASE1, RNF115, RNF168, RPL15, RPL22, RPL23A, RPL30,
RPLP0, RPLP2, RPRD1A, RPS12, RPS18, RPS2, RPS5, RPS7, RPSA, RSBN1L, RTN4, SAMD4A, SBNO1, SCAF4, SCARB1, SCMH1, SEC31A, SEC63, SEMA3A, SERPINB6, SETD2, SETX, SF3A3, SFPQ, SFSWAP,
SFTPA2, SFXN5, SHPRH, SHTN1, SKAP2, SLC1A5, SLC20A2, SLC25A17, SLC25A37, SLC30A9, SLC33A1, SLC35D4, SLC44A5, SLC7A11, SLC8B1, SMARCA2, SMARCAD1, SMC4, SMC5, SMCHD1, SND1, SORT1, SOX6, SPATA17, SRPK1,
SRPK2, SRRM2, SRSF3, SSBP3, SSR1, STAT5A, STIL, STK40, STON2, STT3B, STYXL1, SUCO, SUPT3H, SYNRG, SZRD1, TAF12, TAF15, TAF4B, TAOK1, TAOK3, TAPBP, TBC1D14, TBC1D20, TBCD, TBCK,
TCF3, TELO2, TEX15, TFR2, TGFB1, THADA, THEM4, TIAM2, TIMMDC1, TIMP1, TMCC1, TMEM116, TMEM135, TMEM165, TMEM181, TMEM87A, TNPO3, TOMM20, TOMM40, TONSL, TOP6BL, TOR1B, TPR, TRAPPC8, TRIM27,
TSG101, TTC3, TTF2, TTI1, UBA52, UBAC1, UBAP2, UBAP2L, UBE2D3, UBR1, UBR2, UBR3, UBR5, UFD1, UGGT1, UGGT2, UIMC1, UNC13B, USP32, USP34, UVRAG, VAPA, VMP1, VRK1, WAC,
WDR27, WDR4, WDR59, WNK1, WNT5B, WWOX, XRCC5, XYLB, YES1, YME1L1, YWHAE, YWHAZ, ZBTB11, ZBTB38, ZC3H7B, ZFYVE9, ZKSCAN1, ZNF367, ZNF800, ZRANB3, ZYG11A, ZZEF1
